# Analysis Sin3A Functions Hek293T GSE123861 1

Organism: Homo sapiens
Source: Enrichr library RNAseq Automatic GEO Signatures Human
Set type: genes differentially expressed between conditions of a GEO RNA-seq study

Up-regulated or higher (250):
AC110615.1, ACVR2B, ADSS2, AFTPH, AGL, AKIRIN1, AMIGO3, ANKRD13C, ANP32E, ANTXR1, AP2B1, ARHGAP11B, ARHGAP5, ARL5A, ARL5B, ARMC1, ARPP19, ASPM, ATG2B, AURKA, BIRC5, BOD1, BRMS1L, BTBD1, BTF3L4,
BUB1, BZW1, C2orf69, C5orf24, CAB39, CALM2, CCDC117, CCNA2, CCNB2, CCNG1, CDC37L1, CDCA8, CDK2AP1, CDKN1B, CDV3, CEP104, CEP20, CEP55, CEP57, CGGBP1, CH17-264B6.3, CHIC1, CHMP2B, CHMP3, CILK1,
CKS2, CLIC4, CMPK1, CNOT7, COPS2, CREBL2, CTDSPL2, CYCS, CYRIB, DBF4, DDX6, DENND6A, DLAT, DLD, DNAJB6, DR1, ECT2, EFR3A, EID1, EIF1AX, EIF4E, EIF4G2, EIF5A2, ELK4, ELMOD2,
ERGIC2, ERLIN1, FAM120A, FAM3C, FBXL3, FBXO28, FBXO33, FCF1, FMR1, FUBP1, FYCO1, G3BP2, GAR1, GDE1, GFPT1, GLCCI1, GLO1, GLS, GLTP, GMFB, GNS, GPBP1L1, GSK3B, GTF2A1, H3-3A,
H3-3B, HDAC1, HIRA, HMGB1, HMGB2, HMGN1, HNRNPR, HOXA7, HOXA9, HP1BP3, IER3IP1, ING3, INTS14, IPO7, ISCA1, KIF20A, KIF23, KIF5B, KPNA3, LANCL1, LBR, LYPLA1, MAPK1, MIB1, MKRN1,
MOB1A, MOB4, MORF4L1, MPRIP, MTMR2, MYEF2, MZT1, NAA30, NDFIP2, NDUFA5, NECAP1, NHLRC3, NIPA2, NPTN, NRAS, NSMAF, NUCKS1, NUDT21, NUSAP1, OTUD3, P2RY11, PDCD4, PDE12, PDHX, PDZD8,
PEBP1, PI4K2B, PLA2G12A, PLK4, PNRC2, PPIH, PPP1R2, PPP4R2, PPP6R3, PRC1, PRDX1, PRDX3, PRKAA1, PRR11, PUM2, RAB18, RAB2A, RAB4A, RAB7A, RACGAP1, RAP1B, RAP2C, RBM27, RNF11, RNF138,
RNF217, RNF4, RO60, RPS6KA5, RPS6KB1, RRAGD, RRN3, RSPRY1, SACM1L, SBDS, SCAMP1, SCML2, SCOC, SELENOT, SERBP1, SHCBP1, SLC25A46, SNRNP27, SON, SORT1, SPCS3, SPRYD3, SPTSSA, SRP9, SRSF1,
SRSF3, ST13, STK17B, SUB1, SUMO1, SUN2, SUZ12, SVIP, SYNCRIP, SYPL1, TACC3, TCEA1, TGFBR1, TLE4, TLK1, TMEM123, TMEM230, TNKS2, TNRC6B, TPM3, TPRKB, TPX2, TRA2A, TRA2B, TRAK2,
TSLIG3A, TTK, TVP23B, UBE2B, UBE2D1, UBE2D3, UBL3, UHMK1, USP1, VAMP3, VAMP7, VPS26A, WASL, WDR82, WWP2, YWHAZ, ZBTB44, ZC3H11A, ZFAND6, ZMYND11, ZNF367, ZNF664, ZNG1C, ZNHIT6, ZRANB2

Down-regulated or lower (250):
ADAM15, ADAMTS1, ADCYAP1R1, AHNAK, AIF1L, AKT1S1, AL589743.1, AMOT, ANKFY1, ANKRD52, ANKRD6, ANXA6, APRT, ARPC1B, ATAD1, ATP5MC1, ATP6V0C, ATP6V0E2, B4GAT1, BASP1, BCKDK, BEX3, BSG, C11orf24, C11orf68,
CAMKV, CARHSP1, CARMIL2, CCDC167, CCNE1, CDKN1A, CFL2, CHDH, CIB1, CLNS1A, CLTB, CMAS, CMTM3, CMTM7, CNKSR3, COL27A1, COMMD9, COPS7A, CRTAP, CTDSPL, DAG1, DAXX, DBN1, DLG5, DYNC2I1,
DYNLL1, E2F1, EIF3G, EIF4G1, EMILIN3, EPS15L1, ERGIC1, EXOSC5, FADS1, FAM234A, FASN, FBXW11, FECH, FKBP10, FKBP5, FLOT1, FSCN1, G3BP1, G6PC3, GAPDH, GEMIN5, GGA2, GLUL, GNG4, GPRASP2,
GRB10, GSR, GTF3C2, HERC3, HIP1, HMBS, HMGA2, HMOX1, HSP90AB1, ID2, ID3, IDH1, IFRD2, INA, IP6K1, ITGB1BP1, JPT2, KCTD12, KPNA6, LAMA1, LAMB1, LAMC1, LAS1L, LIMD2, LRATD2,
LRRN2, LZTS2, M6PR, MANF, MAP7D1, MAPKAPK3, MAPRE1, MARCKSL1, MAST2, MDC1, MDK, MED19, MED24, MEF2D, MMP15, MOV10, MPI, MRPS26, MRPS27, MTCL2, MYADM, MYBL2, MYC, MYH9, NALF2,
NAP1L1, NAV1, NCKAP5L, NEFL, NEFM, NEO1, NETO2, NFATC3, NFE2L1, NFU1, NHSL3, NOTCH2, NOTCH3, NPTX1, NRM, NSL1, NUDT3, NUP210, NXN, PAK4, PALM, PDLIM1, PERP, PGGHG, PHB1,
PKDCC, PLIN3, PLK1, PLXNA3, PNMA2, PNPO, POGLUT3, POLE3, PPP1R14C, PRKAG1, PRMT3, PRPF19, PSMD4, PTDSS1, PYCR3, RAF1, RASL10B, RAVER1, RBFOX2, RCCD1, RFWD3, RGS16, RHBDD2, RHOC, RNF167,
RPN1, RRM2, RRP36, RRS1, RTN4RL2, S100A11, SCAMP5, SCARB2, SCD5, SDC1, SEC16A, SELENON, SEMA4G, SEPTIN8, SH3BP1, SH3PXD2B, SHISA5, SHROOM1, SIN3B, SLAIN1, SLC16A9, SLC20A1, SLC26A2, SLC29A1, SLC2A1,
SLC2A12, SLC33A2, SLC35A4, SLC37A4, SLC68A1, SLIRP, SMAP2, SMG7, SNX17, SSH3, STARD10, STAT6, STK40, STUM, SUCLG1, SUCLG2, SZRD1, TCEAL9, TCF3, TK1, TLCD1, TLE3, TM7SF2, TMCO6, TMEM214,
TMEM256, TMEM69, TMEM94, TOMM6, TP53I11, TRAPPC1, TRIM65, TSC22D3, TSPAN14, TTC7B, TTLL4, TTPAL, TTYH3, TUBB, TUBB2B, TUBB6, TXNDC12, UBE2V1, UNC45A, UNC5B, VAT1, VTA1, XPO6, XXYLT1, ZNF207

Study: GSE123861
